Dmd mutation leading to lack of expression (mdx mutant) mouse GSE7187 sample 1298
Mus musculus, Enrichr library Gene Perturbations from GEO

Study: GSE7187
Set type: genes differentially expressed after knockdown, knockout, mutation or overexpression of the named gene
Resource: http://www.ncbi.nlm.nih.gov/geo/

Up-regulated or higher (394):
Golim4 Itga7 Emp3 Acot10 Aspa H19 Plekho1 Gpx7 C1qa Slc25a24 Shisa5 Prelid1 B3galnt1 Lcp1 Adgre5 Rpl17 Vkorc1 Cox6a1 Cd55 Gpnmb BC028528 Nup93 Dynll1 Hcfc1r1 Ampd2
Msn Rpl3 Scpep1 Alox5ap S100a13 Tagln2 Ms4a6d Glipr1 Tceal8 Mt1 Wdr1 Ptprc Cfl1 Chrna1 C3ar1 Igf2 Timp1 Gm2897 Hsd3b7 Tgfb1 P2ry6 Cd302 Lgals1 Serpinb1a Zfp703
Pgd Ppic 1200015M12Rik Ecm1 Hmox1 Ccl9 Phlda1 Fkbp2 Fxyd5 Jpt1 Arpc5 Eif1a Tnfaip2 Nt5c Pltp Mustn1 Pnp Tgfbi Emp1 Tubb2a-ps2 Sh3bgrl3 Cd99 Serpina3n Dclk1 Plek
Clec7a Ehd4 Actg1 Bgn Iffo1 Trem2 Fgl2 S100a4 Postn Gadd45g Lsp1 Adgre1 Lilrb4a Ctsa Sap30 Ccl8 Ctss Sh3bgrl Ccl6 Pgam1 Rgs2 Hexb Stab1 Rgs10 Casq2
Basp1 Gpr137b-ps Erp29 Vim H2-Ab1 H2-Eb1 Psat1 Tuba1b Tuba1a Evi2a Mmp12 Chil3 Mgat2 C1s1 Ppt1 Tspo Slc39a1 Cd84 Kctd12 Cmtm3 Elovl1 Ccl2 Wsb1 Ifi30 Plin2
Ppib Spp1 Naalad2 Gltp Cxcr4 Ankrd1 Trim13 Sytl2 Ckb Maged1 Slfn2 Cxcl14 Mapk3 Clec4d Pdia3 Igf1 Cap1 Mmp3 Sat1 Serp1 Plp2 Myl4 Rhoc Dusp14 Cav3
Fbln7 Efhd2 Gm3373 Rnh1 Cyba Col6a3 Peg3 Pf4 Eno1b Tm6sf1 Mmp2 Lgals3 Cfp Rcn1 Tmbim1 GM3601 Pld3 Armh4 Ninj1 Snx1 Pcolce Mcm6 Olfml3 Fcer1g F13a1
Rhog Igkv12-46 Rbm3 Cd52 Loxl1 Ctsl Stk17b Tyrobp Col3a1 Nipsnap3b Maged2 Plxnb2 Vash2 Ctsz Ebp Spcs3 Rab40b Serpinh1 Igh-VJ558 Litaf D17H6S56E-5 Map1lc3a Ctsc Laptm5 Btg1
Hes6 Gamt Septin9 Arhgdia Apoe Acot9 Sptlc2 Atp6v0e Gpx8 Myh8 Fap Tcirg1 Skap2 Tmem37 Vasp Stbd1 Sdcbp Ptgr1 Uap1l1 Rab7b Fermt3 Fstl1 Kdelr3 Unc93b1 Gpx1
Tnni1 Ctsh Tmsb10 Ache Antxr2 Myog Ly86 Hexa Mfap5 Lxn Stom Armcx2 Ifi35 Rrm2 Myod1 C1qtnf3 Fcgr2b Fcgr1 Efemp2 Ucp2 Adam8 Anxa1 Chrnb1 S100a11 Capg
Mgl2 Akr1b8 Ift27 Tfrc Nid2 Coro1a Mxra8 Lamp2 Creld2 Itgb2 Anxa4 Fabp5 Il10rb Cd74 Ms4a7 Mt3 Lyz2 Cebpa Tmem176b H2-Aa Fcgr3 S100a10 Rnase4 Slc30a2 S100a6
Ampd3 Col5a1 Cd48 Klhl5 Zdhhc20 Cd44 Arpc1b F2r Gga2 Gatm Myo5a Csf1r Jchain Col15a1 C1qb Tmem165 Cd53 Col6a1 Rbp1 Tubb2b Slc11a1 Tnnt2 Olfml2b Mymk Pdpn
Ctsk Crip1 Mgat4b Hmgn2-ps1 Eef1a1 Dynlt1a E430024C06RIK Rrad Tubb2a Anxa5 Npc2 Hmgn3 Stat6 Cybb Cacng1 Myh3 Svep1 Tmsb4x Tnfaip8 Capn6 Ift122 Grn Ctsb Rab8b Tubb5
Dap Plagl1 Abracl AF251705 Npnt Lum Serpinb6a Reep5 Igkv6-23 Klf5 Dipk2a Col6a2 Calml4 Clu Tnnt1 Manf Ms4a6b Limd2 Ftl1 Tubb6 Atp1b4 Gm6788 Prg4 H2ac23 Sec24d
Mest Cotl1 Arhgdib Cndp2 Lrrn1 Lgmn Cdkn1c Cstb Ncf2 Nras Slc25a5 Cd68 Nab2 Clic1 Igkv8-30 Spg21 Gusb Sln Esyt1 Dnm3os Gng10 Orai1 Mt2 Ppia Cd82
Actc1 Col5a2 G0s2 C1qc Niban2 Anpep Pak1 Mgp Dock2 Mrc1 Thbd Mpeg1 Mpp1 Tmem43 Aplnr Mmp14 Lyz1 Cdkn1a Azin1

Down-regulated or lower (206):
2900097C17RIK Abcb4 Abcd2 Acacb Acad11 Adamtsl4 Adgra3 Adgrl4 Adhfe1 Adipoq Adipor2 Akap1 Aldh6a1 Alpk2 Alpl Angptl7 Ank Arhgap20 Arhgap5 As3mt Asb10 Asb14 Asb15 Asb4 Atf5
Atp8a1 Bckdha Bckdhb Bdh1 Blcap Bmp6 Bpnt2 C2cd2 Camp Cat Cd163 Cd59a Cebpb Cep85 Ces1d Cfap68 Cfd Chac1 Chad Cib2 Clcn1 Cmbl Cog6 Coq8a Crim1
Cuedc1 Cyp2e1 Dbp Dbt Decr1 Dennd4c Desi2 Dgat2 Dmd Dnajc21 Dusp26 Dyrk1a E2f6 Eepd1 Efemp1 Egln1 Egln3 Epas1 Ephx2 Erdr1x Etfdh Fbxo32 Frzb Fzd9 Gdap1
Ghr Gm14325 Golga4 Gpcpd1 Gpd2 Gpr155 Gpt2 Gstk1 Hnrnph3 Homer2 Hoxd8 Hspa1l Ibtk Itpr1 Jak2 Kcna5 Kcnc4 Kcnj11 Kcnj8 Kera Kif21a Klf15 Klf9 L2hgdh Ldhb
Lgalsl Lims2 Lpl Lrrc2 Lsm14b Luc7l2 Macrod2 Magix Mfsd8 Mlxipl Mlycd Myh2 Myh7 Myl2 Myl3 Myoz2 Nav2 Ncor1 Neurl4 Nfil3 Nmnat1 Nos1 Nr1d1 Nr1d2 Nudt7
Oard1 Oplah Oxsr1 Padi2 Pdk4 Pdzrn3 Pgcka1 Phc1 Pkp4 Pla2g12a Plaat1 Plbd1 Plin4 Plin5 Ppargc1a Ppp1r1a Prkar2a Procr Prxl2a Pttg1 Qser1 Rbfox1 Rbl2 Retnla Retsat
Rhou Rmdn1 Rmnd5a Rps6ka2 Rragd S100a8 S100a9 S1pr1 Satb1 Scd1 Scn4a Selenbp1 Skp1 Slc38a3 Slc41a3 Smtnl1 Snrk Xdh Sord Sorl1 Sox6 Srrm2 Stat5b Stk40 Suclg2 Sult1a1
Tab2 Tcea3 Me1 Tex2 Timp3 Timp4 Tlcd4 Tmcc2 Tmem100 Tmem140 Tnrc6b Tspan12 Tst Txnip Ucp3 Ulk1 Ung Upf2 Uqcr10 Usp24 Wdtc1 Wif1 Wnt4 Wwp1 Yipf7
Zbtb18 Zbtb20 Zfp51 Zfp652 Zfp942
